Set: CPC012 VCAP 24H-BRD-K81795824-10.0
Species: Homo sapiens
Database: Enrichr library LINCS L1000 Chem Pert
Set type: genes differentially expressed after treatment with a drug or compound
Resource: https://clue.io/

Up-regulated or higher (123):
- ALDOB (aldolase, fructose-bisphosphate B)
- DDX28 (DEAD-box helicase 28)
- ALMS1 (ALMS1 centrosome and basal body associated protein)
- IQGAP1 (IQ motif containing GTPase activating protein 1)
- GHR (growth hormone receptor)
- GPR22 (G protein-coupled receptor 22)
- BRCA2 (BRCA2 DNA repair associated)
- LOC1720
- EHD2 (EH domain containing 2)
- P4HTM (prolyl 4-hydroxylase, transmembrane)
- DCK (deoxycytidine kinase)
- ITGA8 (integrin subunit alpha 8)
- GRN (granulin precursor)
- EXOG (exo/endonuclease G)
- ADH5 (alcohol dehydrogenase 5 (class III), chi polypeptide)
- PLCE1 (phospholipase C epsilon 1)
- NOX5 (NADPH oxidase 5)
- CCDC92 (coiled-coil domain containing 92)
- ABCA4 (ATP binding cassette subfamily A member 4)
- DFFB (DNA fragmentation factor subunit beta)
- SPACA9 (sperm acrosome associated 9)
- VWA7 (von Willebrand factor A domain containing 7)
- PNMA2 (PNMA family member 2)
- CRHR1 (corticotropin releasing hormone receptor 1)
- PPP1R17 (protein phosphatase 1 regulatory subunit 17)
- RNASET2 (ribonuclease T2)
- ABCA1 (ATP binding cassette subfamily A member 1)
- TLCD3A (TLC domain containing 3A)
- FAIM (Fas apoptotic inhibitory molecule)
- AASS (aminoadipate-semialdehyde synthase)
- SPAG7 (sperm associated antigen 7)
- DNAH6 (dynein axonemal heavy chain 6)
- ATP13A3 (ATPase 13A3)
- RADX (RPA1 related single stranded DNA binding protein, X-linked)
- ERAL1 (Era like 12S mitochondrial rRNA chaperone 1)
- CEP164 (centrosomal protein 164)
- CASP1 (caspase 1)
- APMAP (adipocyte plasma membrane associated protein)
- ATP5F1D (ATP synthase F1 subunit delta)
- BNC2 (basonuclin zinc finger protein 2)
- HAX1 (HCLS1 associated protein X-1)
- AKIRIN2-AS1
- CFH (complement factor H)
- PKP3 (plakophilin 3)
- HDC (histidine decarboxylase)
- B9D2 (B9 domain containing 2)
- AKR1A1 (aldo-keto reductase family 1 member A1)
- LONP2 (lon peptidase 2, peroxisomal)
- ISL1 (ISL LIM homeobox 1)
- RBCK1 (RANBP2-type and C3HC4-type zinc finger containing 1)
- CALU (calumenin)
- COPE (coat protein complex I subunit epsilon)
- TDRD3 (tudor domain containing 3)
- ATXN3 (ataxin 3)
- SLC2A6 (solute carrier family 2 member 6)
- ARHGAP19 (Rho GTPase activating protein 19)
- NPY (neuropeptide Y)
- P2RY14 (purinergic receptor P2Y14)
- CBLL1 (Cbl proto-oncogene like 1)
- TIMM50 (translocase of inner mitochondrial membrane 50)
- TANK (TRAF family member associated NFKB activator)
- TRAM1 (translocation associated membrane protein 1)
- EDDM3B (epididymal protein 3B)
- COLGALT2 (collagen beta(1-O)galactosyltransferase 2)
- ATP2B1 (ATPase plasma membrane Ca2+ transporting 1)
- HOXB8 (homeobox B8)
- PAX4 (paired box 4)
- CETN1 (centrin 1)
- CTNNA1 (catenin alpha 1)
- C6orf62 (chromosome 6 open reading frame 62)
- CARD10 (caspase recruitment domain family member 10)
- CACNG5 (calcium voltage-gated channel auxiliary subunit gamma 5)
- ARHGAP22 (Rho GTPase activating protein 22)
- CDC45 (cell division cycle 45)
- TCP11L1 (t-complex 11 like 1)
- SYNGR3 (synaptogyrin 3)
- HLA-DRA (major histocompatibility complex, class II, DR alpha)
- ABAT (4-aminobutyrate aminotransferase)
- RAB3GAP2 (RAB3 GTPase activating non-catalytic protein subunit 2)
- CYP4F11 (cytochrome P450 family 4 subfamily F member 11)
- KCNJ12 (potassium inwardly rectifying channel subfamily J member 12)
- ARSD (arylsulfatase D)
- FLJ42627 (uncharacterized LOC645644)
- ABCD3 (ATP binding cassette subfamily D member 3)
- NPR2 (natriuretic peptide receptor 2)
- APOE (apolipoprotein E)
- BIRC5 (baculoviral IAP repeat containing 5)
- JUN (Jun proto-oncogene, AP-1 transcription factor subunit)
- ANP32E (acidic nuclear phosphoprotein 32 family member E)
- LOXL2 (lysyl oxidase like 2)
- NKAPD1 (NKAP domain containing 1)
- HEMK1 (HemK methyltransferase 1, mitochondrial release factors N(5)-glutamine)
- CTTN (cortactin)
- ANO2 (anoctamin 2)
- DPYSL4 (dihydropyrimidinase like 4)
- BAP1 (BRCA1 associated deubiquitinase 1)
- FGA (fibrinogen alpha chain)
- GNL2 (G protein nucleolar 2)
- GHRHR (growth hormone releasing hormone receptor)
- ANO1 (anoctamin 1)
- CEP72 (centrosomal protein 72)
- RBM15B (RNA binding motif protein 15B)
- WWC2 (WW and C2 domain containing 2)
- JPT2 (Jupiter microtubule associated homolog 2)
- HBB (hemoglobin subunit beta)
- SMYD3 (SET and MYND domain containing 3)
- KLHL21 (kelch like family member 21)
- HNRNPA3 (heterogeneous nuclear ribonucleoprotein A3)
- DYNC1LI1 (dynein cytoplasmic 1 light intermediate chain 1)
- PTPRC (protein tyrosine phosphatase receptor type C)
- ERLIN1 (ER lipid raft associated 1)
- FOXG1 (forkhead box G1)
- BABAM2 (BRISC and BRCA1 A complex member 2)
- HS3ST1 (heparan sulfate-glucosamine 3-sulfotransferase 1)
- COCH (cochlin)
- DCAF11 (DDB1 and CUL4 associated factor 11)
- LRRC14 (leucine rich repeat containing 14)
- ANK1 (ankyrin 1)
- NOX4 (NADPH oxidase 4)
- ACVR1 (activin A receptor type 1)
- XPNPEP2 (X-prolyl aminopeptidase 2)
- CXCL9 (C-X-C motif chemokine ligand 9)
- EDEM3 (ER degradation enhancing alpha-mannosidase like protein 3)

Down-regulated or lower (83):
- CENPC (centromere protein C)
- KAZALD1 (Kazal type serine peptidase inhibitor domain 1)
- H2BC8 (H2B clustered histone 8)
- CD14 (CD14 molecule)
- ZNF862 (zinc finger protein 862)
- ZMYM2 (zinc finger MYM-type containing 2)
- KCNK15 (potassium two pore domain channel subfamily K member 15)
- FBN2 (fibrillin 2)
- AMH (anti-Mullerian hormone)
- NUS1P3 (NUS1 pseudogene 3)
- BCAT1 (branched chain amino acid transaminase 1)
- DAXX (death domain associated protein)
- HACD3 (3-hydroxyacyl-CoA dehydratase 3)
- MAPKAPK2 (MAPK activated protein kinase 2)
- ODR4 (odr-4 GPCR localization factor homolog)
- NNT (nicotinamide nucleotide transhydrogenase)
- ACSL3 (acyl-CoA synthetase long chain family member 3)
- CD80 (CD80 molecule)
- ZNF79 (zinc finger protein 79)
- TMEM242 (transmembrane protein 242)
- DICER1 (dicer 1, ribonuclease III)
- CETN3 (centrin 3)
- PIK3C2B (phosphatidylinositol-4-phosphate 3-kinase catalytic subunit type 2 beta)
- PAICS (phosphoribosylaminoimidazole carboxylase and phosphoribosylaminoimidazolesuccinocarboxamide synthase)
- MYL9 (myosin light chain 9)
- FERMT2 (FERM domain containing kindlin 2)
- FBN1 (fibrillin 1)
- HNRNPH2 (heterogeneous nuclear ribonucleoprotein H2)
- FHL1 (four and a half LIM domains 1)
- GNA11 (G protein subunit alpha 11)
- DNM2 (dynamin 2)
- JADE2 (jade family PHD finger 2)
- GPRC5B (G protein-coupled receptor class C group 5 member B)
- CPOX (coproporphyrinogen oxidase)
- HS3ST1 (heparan sulfate-glucosamine 3-sulfotransferase 1)
- PIK3R3 (phosphoinositide-3-kinase regulatory subunit 3)
- ACSL5 (acyl-CoA synthetase long chain family member 5)
- NIBAN1 (niban apoptosis regulator 1)
- ABCA8 (ATP binding cassette subfamily A member 8)
- HSF1 (heat shock transcription factor 1)
- IL16 (interleukin 16)
- OXCT1 (3-oxoacid CoA-transferase 1)
- CDKN1A (cyclin dependent kinase inhibitor 1A)
- CALM3 (calmodulin 3)
- BAX (BCL2 associated X, apoptosis regulator)
- CAPNS1 (calpain small subunit 1)
- PROS1 (protein S)
- APBA2 (amyloid beta precursor protein binding family A member 2)
- CD86 (CD86 molecule)
- RBM6 (RNA binding motif protein 6)
- CHRNA2 (cholinergic receptor nicotinic alpha 2 subunit)
- RECK (reversion inducing cysteine rich protein with kazal motifs)
- CBLB (Cbl proto-oncogene B)
- IGSF3 (immunoglobulin superfamily member 3)
- ASIC1 (acid sensing ion channel subunit 1)
- P4HA2 (prolyl 4-hydroxylase subunit alpha 2)
- AURKA (aurora kinase A)
- ABHD17A (abhydrolase domain containing 17A, depalmitoylase)
- SMNDC1 (survival motor neuron domain containing 1)
- EBNA1BP2 (EBNA1 binding protein 2)
- C2CD2 (C2 calcium dependent domain containing 2)
- FKBP4 (FKBP prolyl isomerase 4)
- LSR (lipolysis stimulated lipoprotein receptor)
- GPR161 (G protein-coupled receptor 161)
- IFRD2 (interferon related developmental regulator 2)
- GRAMD4 (GRAM domain containing 4)
- EML3 (EMAP like 3)
- EVA1B (eva-1 homolog B)
- ATP5PF (ATP synthase peripheral stalk subunit F6)
- NR0B1 (nuclear receptor subfamily 0 group B member 1)
- DPP6 (dipeptidyl peptidase like 6)
- ANXA2P3 (annexin A2 pseudogene 3)
- WNT6 (Wnt family member 6)
- ZNHIT6 (zinc finger HIT-type containing 6)
- CHIC2 (cysteine rich hydrophobic domain 2)
- BAD (BCL2 associated agonist of cell death)
- SLF2 (SMC5/6 complex localization factor 2)
- CAPRIN1 (cell cycle associated protein 1)
- APBB2 (amyloid beta precursor protein binding family B member 2)
- AAGAB (alpha and gamma adaptin binding protein)
- ALDOA (aldolase, fructose-bisphosphate A)
- DNAJB1 (DnaJ heat shock protein family (Hsp40) member B1)
- ARPC5 (actin related protein 2/3 complex subunit 5)
